Organism: Mus musculus (genes given as human orthologs)
Source: ChEA3 benchmark signatures
Content: genes that go up after a single transcription factor is knocked out, knocked down or overexpressed (GEO study)

Genes (305):
CITED2, PREX1, LCK, H2AZ1, PDCD4, IFITM1, CEBPB, ITGB2, DNAJC15, THY1, COX6C, AP3S1, NPC2, PPBP, CD44, PGK1, HMOX1, YWHAB, SMPDL3A, CHMP4B, TMEM176B, H3C7, HECA, CD3E, CNN2,
H2BC13, CYTIP, ACTN1, SLC4A1, SELPLG, TMEM71, AKR1A1, LAMP1, DAPL1, ISCU, AHSP, ZFP36L2, NR1I4, PPP1CB, TENT5C, CCDC74A, S100A6, DEK, VIM, MDH2, S100A10, CAT, CAPZA2, ANXA1, GLRX5,
NR4A1, DGKA, TMEM50A, IL7R, NDUFA2, NOTCH1, PIK3IP1, NFKB1, SARAF, C1QC, PF4, CORO1B, GSTP1, GDA, COX7A2L, SLPI, LILRB4, CD5, SMC4, SNRPG, EFHD2, JCHAIN, GRN, SEC61G, CD3D,
TCF7, S100A9, TGFBI, ASAH1, GLUD1, NKG7, GPX1, ATP11B, S100A8, SPN, IGFBP4, PPP1R21, TALDO1, ATP1B3, ITGAL, H4C3, CCND2, S100A4, RPL14, TTYH3, SLC40A1, RAB8B, SSH2, LCN2, GRAMD4,
PDE2A, RPS6KA1, VCP, VCAM1, FYN, RPL36, ALAS2, METTL9, IL18R1, HIGD2A, PICALM, EDF1, RPLP2, RGS10, KDELR1, UBR5, RPL37A, ARRB2, YBX3, PGD, STK10, SMAD4, IL2RB, IFNGR1, LTF,
CD9, CAPNS1, FYB1, NDUFA1, P4HB, LST1, ITM2B, CMTM6, ATP6AP2, MYH9, RPLP1, HSD11B1, PCBP2, LDHA, SNRPF, NDFIP1, LAT, GZMA, POMP, GLTP, PIGQ, ANXA11, CD3G, PKM, ITM2C,
RPL35A, TMSB10, PRKCQ, PSME1, HINT1, EIF4B, PSCA, ARL6IP5, ALOX5AP, CCL5, ABRACL, PRELID1, CRIP1, OTULINL, NR1I3, APOE, GPSM3, RNF149, ITGB7, GNAI2, PPP2R1A, TSC22D1, C1QB, NPTN, COX5A,
ARL4C, NFKBIA, LGALS1, BNIP3L, C1QA, TMBIM6, CTSD, FCER1G, NR2F6, ID2, SEM1, IL5, TOX2, DDIT4, EMB, ADGRE5, COX7A2, ATP5PD, CAPZA1, SEPTIN9, ENTREP3, ADAMDEC1, SPCS3, CXCR4, STK4,
FKBP5, TYROBP, CTSB, ATP6V0C, RPL27, RAPGEF6, TSPAN13, LGALS3BP, NDUFV3, FCGR3A, RHOG, ANP32B, KBTBD11, PRR13, ADGRE1, HEXA, CD28, PTPN22, VDAC2, IGHG1, S100A11, WASF2, CYB5A, YWHAH, ARPC1B,
GRINA, FLNA, IFITM2, LEF1, COTL1, RASSF5, DDX3Y, TSC22D3, PLBD1, SLC3A2, YWHAZ, ANXA5, GLUL, HNRNPAB, ADGRE4P, KLRD1, MMP8, DUSP1, XBP1, MPEG1, SELENOP, IFITM3, RGS2, PRDX1, JAK2,
ATP5MF, GSR, CLEC7A, CSF1R, MYL6, CD5L, GM2A, MRC1, RAP1B, GPR65, NDUFA13, EEF1B2, HPCAL1, COX6B1, BCL11B, TMED2, PPP1R18, COX6A1, ELOVL5, IGHG3, CST3, FXYD5, MICALL1, LGALS3, IGHM,
EIF3F, EIF3E, CD8B, TXNIP, MYD88, GPX4, HERPUD1, H2BC4, LEPROTL1, MRFAP1, EMP3, NRGN, ESYT2, CTSW, RPL36AL, DAP, B4GALT1, ZYX, MSRB1, HP, F13A1, IGK, SAT1, PRKCH, CDKN2D,
OAZ1, CAMP, RPSA, LAPTM5, CREG1

Experiment: XBP1 OE MOUSE GSE6980 CREEDSID GENE 1507 UP
